Organism: Homo sapiens
Source: Harmonizome dataset NIBR DRUG-seq U2OS MoA Box Gene Expression Profiles
Set type: drug perturbation
Association: gene-drug perturbation associations by differential expression of gene following drug perturbation
Measurement: gene expression by RNA-seq

Increased expression (33):
- FKBP1A (FKBP prolyl isomerase 1A)
- MYL6 (myosin light chain 6)
- CIB1 (calcium and integrin binding 1)
- SERP1 (stress associated endoplasmic reticulum protein 1)
- C12orf57 (chromosome 12 open reading frame 57)
- PGP (phosphoglycolate phosphatase)
- UCK2 (uridine-cytidine kinase 2)
- ATOX1 (antioxidant 1 copper chaperone)
- PRRX2 (paired related homeobox 2)
- PPDPF (pancreatic progenitor cell differentiation and proliferation factor)
- LAS1L (LAS1 like ribosome biogenesis factor)
- RPS5 (ribosomal protein S5)
- MS4A4A (membrane spanning 4-domains A4A)
- CTSD (cathepsin D)
- PRDX2 (peroxiredoxin 2)
- VAPA (VAMP associated protein A)
- NT5DC2 (5'-nucleotidase domain containing 2)
- COX8A (cytochrome c oxidase subunit 8A)
- MANBAL (mannosidase beta like)
- CDC20 (cell division cycle 20)
- KAT8 (lysine acetyltransferase 8)
- MRPL52 (mitochondrial ribosomal protein L52)
- METTL26 (methyltransferase like 26)
- LSM7 (LSM7 homolog, U6 small nuclear RNA and mRNA degradation associated)
- SF3B6 (splicing factor 3b subunit 6)
- LGALS3BP (galectin 3 binding protein)
- NDUFA11 (NADH:ubiquinone oxidoreductase subunit A11)
- LBHD1 (LBH domain containing 1)
- CRTAP (cartilage associated protein)
- POLD2 (DNA polymerase delta 2, accessory subunit)
- RPL37 (ribosomal protein L37)
- TEDC1 (tubulin epsilon and delta complex 1)
- POLR2I (RNA polymerase II subunit I)

Decreased expression (88):
KLHL12 RPN2 COA4 POLR3E PWWP3A PLAC8 ARF1 EIF3I KRT10 SEC61B BTF3L4 EIF2B1 TBC1D24 LARP1 MAGEA11 RAD51D EBPL ATXN2L SMG7 LRRC23 NMU RPL14 CUTA DNAJC21 EEF1A1
SACK1G SKA3 PSMD9 RPL4 MAPK14 SEC61G RAPGEF2 DDX18 HSPA8 DUS1L NOP53 RACK1 LIMD2 DHRS2 MRGBP FBXO31 DBI TXNL4A GTF3C4 AUTS2 MSH2 ZNF451 FEN1 TM7SF3 MRPL20
MTHFD1L RPL12 UQCRH ATP5F1B RPL7A PAFAH1B1 FKBP15 SPRYD4 RPL3 POLR1A POGK TM9SF1 EXT1 ENDOG RPS8 REXO5 RBBP5 NREP CITED2 EIF1B INTS3 NOTCH2NLC UBE2L5 MAPRE1 SRGAP2
ANAPC11 LAYN RBM23 TMEM219 SMIM12 FAM120C AHNAK ANP32B AVL9 MPLKIP GTF3C6 CYB5R1 MTCH1

Gene list: BB-28-MC54_1uM
Dose=1uM, GPBAR1 agonist targeting GPBAR1 (Novartis)
